Gene list: BRD-K79222491_2-morpholino-9-(thiophen-3-yl)-N-((5-(trifluoromethyl)-1H-benzo[d]imidazol-2-yl)methyl)-9H-purin-6-amine_MCF7_6.0_h_10.0_um
Species: Homo sapiens
Database: Harmonizome dataset LINCS L1000 CMAP Signatures of Differentially Expressed Genes for Small Molecules
Set type: small molecule perturbation
Association: gene-small molecule associations by differential expression of gene following small molecule perturbation
Measurement: gene expression by L1000 assay

Increased expression (79):
1060P11.3 ADA2 AEBP1 AIDA ALCAM AREG ATP10B ATP7A BCHE BHLHE41 BLNK BPGM BTG2 CA4 CALD1 CAV1 CAV2 CD24 CD47 CDKN2A CHGB CLIC4 COL1A2 COL3A1 COLEC12
CXADR CYP2B7P CYP3A5 DPYD EMP1 ESM1 ETS2 FAM149A FCGBP FHL1 GADD45B GPR183 H1-2 H2AC6 ID4 IER3 IFITM1 IFT57 INA ITGA4 JAG1 KRT20 LAPTM5 LPL MAOA
MDFIC MSN NELL2 NLGN4X NLRP2 NMU NPTX2 NSG1 PBX3 PCK1 PRAME PTGS1 RARRES2 RGCC RGS1 RNASE6 S100A2 SELENBP1 SELENOP STEAP1 STON1 TGFBR2 THBS1 TMEM259 TMEM45A
TSPAN12 TXNIP UGT2B17 VIM

Decreased expression (99):
- SETD5 (SET domain containing 5)
- NQO1 (NAD(P)H quinone dehydrogenase 1)
- CDKN1B (cyclin dependent kinase inhibitor 1B)
- MYBPC1 (myosin binding protein C1)
- NPY1R (neuropeptide Y receptor Y1)
- NR2F2 (nuclear receptor subfamily 2 group F member 2)
- TSKU (tsukushi, small leucine rich proteoglycan)
- RNMT (RNA guanine-7 methyltransferase)
- TLK2 (tousled like kinase 2)
- LDLR (low density lipoprotein receptor)
- DKK1 (dickkopf Wnt signaling pathway inhibitor 1)
- SMAD3 (SMAD family member 3)
- CCNF (cyclin F)
- PLOD2 (procollagen-lysine,2-oxoglutarate 5-dioxygenase 2)
- PDGFA (platelet derived growth factor subunit A)
- BAG3 (BAG cochaperone 3)
- JADE2 (jade family PHD finger 2)
- WEE1 (WEE1 G2 checkpoint kinase)
- TFAP2C (transcription factor AP-2 gamma)
- CDC25A (cell division cycle 25A)
- SNHG32 (small nucleolar RNA host gene 32)
- HNRNPA1 (heterogeneous nuclear ribonucleoprotein A1)
- KIF20A (kinesin family member 20A)
- GTF2H1 (general transcription factor IIH subunit 1)
- POLR1D (RNA polymerase I and III subunit D)
- SUV39H1 (SUV39H1 histone lysine methyltransferase)
- NET1 (neuroepithelial cell transforming 1)
- EIF4B (eukaryotic translation initiation factor 4B)
- KIF14 (kinesin family member 14)
- ABL1 (ABL proto-oncogene 1, non-receptor tyrosine kinase)
- EXOSC4 (exosome component 4)
- DBF4 (DBF4-CDC7 kinase regulatory subunit)
- ACBD3 (acyl-CoA binding domain containing 3)
- ARPP19 (cAMP regulated phosphoprotein 19)
- ACSL3 (acyl-CoA synthetase long chain family member 3)
- SPDEF (SAM pointed domain containing ETS transcription factor)
- DNAJA3 (DnaJ heat shock protein family (Hsp40) member A3)
- TOMM20 (translocase of outer mitochondrial membrane 20)
- NPY (neuropeptide Y)
- KYNU (kynureninase)
- CDK7 (cyclin dependent kinase 7)
- BRPF1 (bromodomain and PHD finger containing 1)
- AURKA (aurora kinase A)
- TIPARP (TCDD inducible poly(ADP-ribose) polymerase)
- LMO2 (LIM domain only 2)
- CKS2 (CDC28 protein kinase regulatory subunit 2)
- ARID4B (AT-rich interaction domain 4B)
- MAPK6 (mitogen-activated protein kinase 6)
- FKBP11 (FKBP prolyl isomerase 11)
- SLC6A14 (solute carrier family 6 member 14)
- TEX10 (testis expressed 10)
- SPRED2 (sprouty related EVH1 domain containing 2)
- MED13 (mediator complex subunit 13)
- HOMER1 (homer scaffold protein 1)
- WAPL (WAPL cohesin release factor)
- SLC7A1 (solute carrier family 7 member 1)
- INSIG1 (insulin induced gene 1)
- FGF13 (fibroblast growth factor 13)
- YTHDF1 (YTH N6-methyladenosine RNA binding protein F1)
- TBP (TATA-box binding protein)
- PLK1 (polo like kinase 1)
- SEC24A (SEC24 homolog A, COPII component)
- PARP2 (poly(ADP-ribose) polymerase 2)
- CA12 (carbonic anhydrase 12)
- ELAPOR1 (endosome-lysosome associated apoptosis and autophagy regulator 1)
- GABPB1 (GA binding protein transcription factor subunit beta 1)
- TCN1 (transcobalamin 1)
- DNAJB1 (DnaJ heat shock protein family (Hsp40) member B1)
- NUP98 (nucleoporin 98 and 96 precursor)
- LARP4 (La ribonucleoprotein 4)
- RCHY1 (ring finger and CHY zinc finger domain containing 1)
- SCD (stearoyl-CoA desaturase)
- NUP62 (nucleoporin 62)
- PFKP (phosphofructokinase, platelet)
- TAF1D (TATA-box binding protein associated factor, RNA polymerase I subunit D)
- ZCCHC2 (zinc finger CCHC-type containing 2)
- NRIP1 (nuclear receptor interacting protein 1)
- KRT7 (keratin 7)
- RBM34 (RNA binding motif protein 34)
- AGR2 (anterior gradient 2, protein disulphide isomerase family member)
- CREBBP (CREB binding lysine acetyltransferase)
- ATP5MJ (ATP synthase membrane subunit j)
- FXYD3 (FXYD domain containing ion transport regulator 3)
- ZFC3H1 (zinc finger C3H1-type containing)
- NCK1 (NCK adaptor protein 1)
- LRIF1 (ligand dependent nuclear receptor interacting factor 1)
- TSC22D2 (TSC22 domain family member 2)
- CEP350 (centrosomal protein 350)
- ELF1 (E74 like ETS transcription factor 1)
- BAZ1A (bromodomain adjacent to zinc finger domain 1A)
- KEAP1 (kelch like ECH associated protein 1)
- GATA3 (GATA binding protein 3)
- PLK2 (polo like kinase 2)
- GALNT3 (polypeptide N-acetylgalactosaminyltransferase 3)
- ZMYM2 (zinc finger MYM-type containing 2)
- S100P (S100 calcium binding protein P)
- HERPUD1 (homocysteine inducible ER protein with ubiquitin like domain 1)
- N4BP2L2 (NEDD4 binding protein 2 like 2)
- CYP1B1 (cytochrome P450 family 1 subfamily B member 1)
